# BRMS1L

Organism: Homo sapiens
Source: CM4AI KOLF21J CRISPRi Gene Perturbation Atlas, Harmonizome

Up-regulated genes (215):
ABCA10, ABCA9, ABCC11, ACOT12, ACR, ADAD2, ADAMTS9, ADRA1A, ADRA1B, ADRA2A, AGR2, ANXA13, ANXA2, AQP1, AQP6, AQP9, ARMH2, ASB5, ASCL3, BAHCC1, BANF1, BATF, BCL2L15, BDKRB2, BPIFC,
BSPH1, C11orf86, C1QTNF9B, C20orf144, C6orf118, C9, CA1, CALHM5, CALML5, CALR, CAPN14, CATSPERH, CATSPERZ, CBLIF, CCN6, CCNO, CD6, CDC42SE2, CEACAM20, CETP, CHI3L2, CHST13, CLDN5, CLDN9, CLEC2A,
COBL, CPB2, CPNE6, CTSF, CTXN2, CXCL11, CYP2W1, DAOA, DBP, DDN, DDX51, DHRS9, DIO1, DUSP12, EIF2S3, EIF2S3B, ELF4, ENAH, ENTHD1, EREG, ESAM, FAM163A, FRAT1, GALR2, GATA1,
GATA4, GCNT3, GLYAT, GPER1, GPR26, GPR52, GUCY2D, H2BW2, HES4, HMGCR, HORMAD1, HORMAD2, IGF1, IHO1, IL12A, IL9R, INHBB, ITGA11, ITGB3BP, ITIH2, ITK, KCNAB1, KIF4B, KLHL6, KPNA6,
KRAS, KRT15, LCMT2, LIPK, LOC122526780, LRRC66, LRRTM1, LTBP2, LY6L, LYPD3, LYPD5, MBOAT4, MPHOSPH6, MTO1, MXD4, MYG1, MYOC, MYOCOS, MYOM1, NAPSA, NCKAP5, NGB, NKX3-2, NUTM2A, NUTM2F,
OLFML1, OR13C4, OR2AJ1, OR3A3, OSTN, OXGR1, PADI1, PATE4, PCDHA8, PCDHB8, PGAP2, PI4KA, PITX2, PMP2, PNLDC1, PNLIPRP1, PNMA5, PSKH2, PSMD8, PTPRB, R3HDML, RASA4B, RASSF5, RBX1, RFX6,
RPEL1, RPS3A, RTN1, RUNX3, S100A1, S100A14, S100Z, SAMD15, SAMD9, SCD5, SCRT1, SEMA3G, SEMG1, SERPINC1, SH2D4B, SLA2, SLC11A1, SLC35D3, SLC7A4, SLCO2B1, SLITRK1, SLX1A, SMAD9, SMIM1, SMLR1,
SMR3B, SOAT2, SOWAHB, SRGN, SRPK3, STARD6, STMND1, STPG3, SYNE3, SYTL4, TAL2, TBC1D26, TBPL2, TCERG1L, TCN1, TEKT5, TEX15, TEX19, TEX52, THSD1, TLDC2, TMEM108, TMEM156, TMEM170A, TNFRSF9,
TNFSF15, TRIM60, TRIM74, TSGA13, TUBA1C, TYMS, UBXN10, UPK3B, USH1G, USP54, VEZT, VSIR, VWA1, ZNF257, ZNF397
